Organism: Homo sapiens
Source: Enrichr library LINCS L1000 Chem Pert
Set type: genes differentially expressed after treatment with a drug or compound
Resource: https://clue.io/

Up-regulated or higher (143):
NEAT1, NR1D2, SQSTM1, TIPARP, THBS4, PAX8, DLC1, SWAP70, CSGALNACT2, CLU, EGR1, CXCL14, LAMB3, DUSP5, ZFP36, CD52, CYLD, SOCS2, SOD2, GADD45A, HMOX1, HLA-DPA1, SMAD3, MCL1, RGS5,
LAMC2, TNIP1, BRD2, MIR22HG, TG, TNFRSF12A, CDC42EP3, SLC35G2, PLK2, S100A2, SFN, CDKN1A, FOXO3, STX1A, ETS1, NKX3-1, KRT6B, GEM, MAP1B, PPP1R15A, MAF, LGALS3, NEFL, TYMP, CCN1,
G0S2, CDC42, EHD1, SPAG9, PLEC, MAB21L2, ARMCX6, CD9, AHNAK2, RRAGD, MARCKS, SAMD4A, SDC4, TFAP2B, RELB, HLA-DQB1, DUSP1, JUN, KRT14, FOSL2, SEC61G, UPP1, RBKS, SOX9, ICAM1,
AKAP12, PHLDA2, CGRRF1, SLC7A11, DNAJB2, EGR2, ITGAM, TENM1, NPC1, SDCBP, HLA-DMA, FHL2, DDIT3, SRRM2, ST3GAL5, DNAJB9, BIRC3, PLPP3, NCAM1, SLC31A2, NRIP1, ARMCX3, TOMM34, SAT1, KLF5,
CHIC2, CCSER2, HBEGF, CCND2, KDM5B, SERPINB2, COL14A1, EGFR, ODC1, HOPX, NFKB2, PJA1, ZNF274, NRG1, ANXA5, PHLDA1, TXNRD1, KLF7, TRIM36, ATF3, ZBTB43, PJA2, PTX3, RAP1GAP, MAFF,
IER5, KYNU, CHST2, RNF19B, RIOK3, SNAI2, TUBB2A, KLF4, KLF6, GBP1, ISG20, PDLIM4, STAT5B, BHLHE41, PELI1, RNMT, TNFRSF10B, BTG2

Down-regulated or lower (123):
ADD3 ADGRA3 AGR2 ALB ALDH1A1 ALDH7A1 APOH ATAD2 ATP1B1 B3GNT1 BAMBI C5 CCNA2 CDK1 CFI COCH COL3A1 COL4A5 CP CPOX DAG1 DCK DDIT4 DEFB1 DEPP1
DPYSL2 DSCC1 EFEMP1 EMP2 FGA FGB FGFR3 FGG GALNT12 GALNT2 GINS1 GMNN GNPTAB GPD1L GPER1 HLTF HSPA1A HSPA2 HSPA8 IARS2 ICMT ID1 ID2 IFITM2 IGFBP2
IGFBP3 IMPA2 ISYNA1 ITGA4 KANK2 KIF11 KIF20A LAPTM4B LGALS3BP LIG1 LIPA LMNB1 LTBP1 LUM MAD2L1 MANSC1 MCM10 MCM3 MCM5 MCM6 MGP MYB MYBL2 MYH10 NAA40
NASP NCAPG2 NHERF1 NR2F2 NREP NT5DC2 NTS OBSL1 PCLAF PCNA PECR PEG10 PHGDH PHTF1 PLAC8 PRKAR2B PRSS23 PSIP1 PSPH RBP1 RRM2 SCARB1 SERPINA3 SKP2 SLC2A4RG
SNX10 SORL1 SPC25 SPDEF SPP1 SRGN STMN1 TARBP1 TBC1D16 TCFL5 TCIM TF TFRC TIMELESS TK1 TMEM109 TMEM14A TMEM97 TNFSF10 TOP2A TSPAN12 TSPAN13 VAV3

Gene set: LJP006 HCC515 24H-QL-XII-47-10
